LJP007 A549 24H-SB-216763-10
Homo sapiens, Enrichr library LINCS L1000 Chem Pert

Set type: genes differentially expressed after treatment with a drug or compound
Resource: https://clue.io/

Up-regulated or higher (8):
ARL4C, ASNS, BHLHE41, EREG, PDE4DIP, PTGS2, SERPINB5, SLC39A14

Down-regulated or lower (2):
- CXCL1 (C-X-C motif chemokine ligand 1)
- CRYBG1 (crystallin beta-gamma domain containing 1)
